Organism: Homo sapiens
Source: CM4AI KOLF21J CRISPRi Gene Perturbation Atlas, Harmonizome

Up-regulated genes (242):
SNAP29, MT1B, TMPPE, GMNC, GPR75, LEPR, DSG3, SHC4, CATSPERQ, MAPK11, KCNA6, TPTE2, ZNF98, NEMP2, SLCO1C1, MOSPD3, CCDC194, NOL10, CFAP157, GABRB1, LPAR5, TREML4, RCOR1, FCN3, SEMG1,
SLC34A2, CFB, CDH15, PATE4, SPATA31H1, CATSPERZ, H3-5, PDE6A, DBH, ZNF628, TBXT, CEACAM16, FADS2, MTRR, PXT1, SFXN2, VHLL, RPP30, MYL10, SLA2, CFI, STXBP3, LMNTD1, TEX29, PITX3,
BATF, PNOC, SLC6A2, ABCA10, LAPTM5, GYPE, CDK17, TNFRSF6B, SRR, H4C12, MDFIC2, VSX1, S100B, CES4A, OSBPL2, ST6GAL1, HBZ, AHCTF1, TBX10, IST1, NPAS4, SLC25A51, TAS2R3, TRIM73, RPS6KA3,
DNHD1, FGL2, BID, TLCD5, SLC8A2, GABRA6, KDM5A, B3GNT8, GOLGA6A, CFAP97D2, ZNF302, SPMAP2L, RUNX3, FOXA2, SAT1, PCDHA2, OR2T8, AQP1, AADACL3, BHLHE40, EDAR, PTGER2, PYGO2, IDO2, LMO1,
PABPC1L2A, BMP3, PGBD4, ASCL2, ARHGEF38, AMBP, CATSPER1, SPINT4, RAB7B, STAB2, STYXL2, TPH1, NCOA5, ATG9B, FYB1, SLC46A3, PLEK2, SPDYE2B, NCCRP1, PROP1, NR1H4, B4GALNT2, SACM1L, TRPC4AP, PATE1,
PANO1, C10orf105, APLNR, DDB2, HSD17B13, ITGB3BP, CCM2, MAG, CCL3L3, CARD18, RPGR, CLDN16, LRRC72, BSND, GGT5, MEIOSIN, PGAM4, HAS1, SGMS1, RNF227, GRXCR2, SPINK13, DNAJC5G, CABP4, ZNF230,
DES, ZNF285, SLC36A3, FIMP1, HORMAD2, LTB, H4C7, PCDHB11, HIGD2A, UCP1, NIPAL4, THPO, BAG4, SLC22A7, STMN4, MYBPHL, KCTD4, TMEM196, CXCR5, KCTD19, RCBTB1, PIK3C2G, TLR6, HJV, APOC2,
C2CD4D, RLN1, CLCN1, OSBPL6, VCX3A, ZNF543, ADGRD2, TP53AIP1, PRDM1, SCIN, LAIR1, GJA10, IQGAP2, TEX12, PDILT, ERAP2, DDX59, IRX4, HRG, P2RX1, CPLX3, SP7, SLC25A41, EFCAB12, FNTA,
HNRNPL, KLHL35, LHX2, LBP, NAV3, TRPV3, PPP6R2, MID1IP1, DYNAP, GABRR1, C1R, TDRD1, LOC114841035, OTP, CCDC85A, BTNL9, QRFP, LCMT1, TRO, ABCA13, HNF4A, SLC25A34, TRAF3IP3, NGF, CASS4,
PIK3R6, C11orf87, ESRRG, PABPN1L, GALP, ANXA2R, ROBO4, FAM131C, TMEM82, FGF9, PYY, LPIN2, BRD10, EPGN, GRIN1, AMH, DSPP

Silenced gene: TMEM69
